Organism: Homo sapiens
Source: Harmonizome dataset Tahoe Therapeutics Tahoe 100M Perturbation Atlas
Set type: drug perturbation
Association: gene-drug perturbation associations by differential expression of gene following drug perturbation
Measurement: gene expression by RNA-seq

Increased expression (100):
SPARC CDH13 SLC39A11 KCNMA1 EGFR PODXL CACNA2D3 SMYD3 COL5A1 AHNAK2 RHOBTB3 DST FBXL7 FSTL1 AHNAK PALM2AKAP2 ARHGEF10 TRIO ASPH PRELID2 CD44 CAPN2 EFNA5 HDAC9 MBNL1
FLNA MBNL2 SCD CCND1 XKR6 SPTBN1 AGAP1 BPTF TPM4 NAV1 ANKRD11 PRKAG2 TTC3 DIP2C HERC4 ITGA3 RPS6KA2 RUNX1 NAV2 DOCK5 SQSTM1 EXT1 RABGEF1 RPL37A PCDH7
HS3ST3A1 CDK13 COL3A1 ACTG1 FNIP1 ASCC3 CUX1 GSE1 TENM3 CSTB TIMP2 VCL TPT1 LRRFIP1 ANXA5 BACE2 ANKRD28 CDC42BPA CRIM1 CAVIN1 PTPN14 TBCA KCNQ5 DCBLD2 LDLRAD4
SDCCAG8 CHD9 PBX3 RPS3 ENO1 LMNA LAMC1 MPRIP CDK6 ABL2 DGKG MACF1 HNRNPA2B1 RASAL2 AFF3 S100A10 SEPTIN9 FBXL17 AKAP9 RPL26 LPP ZSWIM6 NFE2L1 TEAD1 GLS2

Decreased expression (100):
AKAP12 SERPINE1 IGFBP3 TMSB10 HSPA5 FBN1 ZFP36L1 MT2A DLG1 GAPDH ABCA1 PLAT IFIT3 MX2 IFITM3 RSAD2 COL1A2 ELL2 HSP90B1 HILPDA SOD2 PLOD2 NDRG1 MARCKS P4HA1
SAMD9 IFIT2 IFITM1 UBC LOX PHLDA1 FTH1 DIRAS3 MT1X COL8A1 UAP1 FNDC3B ERRFI1 TNIP1 TAGLN2 ZC3HAV1 NFKBIZ ADM STAT1 SOX9 STC1 B2M NAMPT MYADM WTAP
IER3 DKK1 ERO1A IFIH1 PARP14 DPYSL3 LPCAT2 SERPINE2 PTMA EPAS1 SLC38A1 ISG15 PDIA3 JUN FLNB SAMD9L ADAM17 PPDPF TNFRSF10B DDIT4 OPTN TMOD1 INSIG1 OASL UGCG
IFI6 RIGI ADAM9 FN1 ADAMTS6 UBA6 SDC4 CLU CCL5 CYLD NT5C2 PSD3 HLA-E FOSL1 HSPB1 IRF1 DDX60 WARS1 SETD5 FAM162A VEGFA TENT5A ZNFX1 SPNS2 EGR1

Set: Ipatasertib_A-172
Ipatasertib perturbation in A-172 cell line (Tahoe Therapeutics)
